Organism: Homo sapiens
Source: Enrichr library RNAseq Automatic GEO Signatures Human
Set type: genes differentially expressed between conditions of a GEO RNA-seq study

Up-regulated or higher (250):
CYP4V2, PTPRM, DUSP23, IL17RA, CDH2, PTPRG, PON2, GNAZ, FIBIN, TXNDC15, GATA2, ZEB2, PAK3, NLRC5, RBMS3, SHISAL1, HLA-L, HLA-B, WTAP, IRS1, VIM, CCDC47, IGF2R, GBE1, SPECC1L,
PGGHG, B2M, RASA3, DNER, GBP1, COL5A2, E2F2, TLR4, ANTXR1, WDR73, ZFP36L2, CYLD, PTPRS, C3, WDR81, TLN2, HLA-DPA1, PKD2, AC008522.1, NEURL1B, EVI2A, MAFB, TBC1D16, GALNT10, HERC5,
XXYLT1, LPXN, NUP50, TNFAIP6, IFI44, RTN1, TFRC, NEBL, PRKACB, CHSY1, PARVA, FZD1, SP140L, SUPT6H, NAV1, JADE2, SUSD5, NXPE3, FGF2, DPYSL2, GDAP1, TBCEL, POLR2M, MAN1A1, TMEM59,
DDX46, NT5C2, DENND5A, PCDHB2, RIMBP3, SOD2, VPS36, WWC3, B3GALNT1, SKI, TP53INP1, ATP5MF-PTCD1, LMLN, TYMS, DPYD, ASB9, NACC2, DISC1, CLCN7, CFB, TCEAL4, HERC2P9, SYNE1, USP13, CDC50A,
RGL1, SLFN12, MYLK4, APLP1, SOAT1, AOX1, TGFBI, TP53I11, CABLES2, IL18R1, LRRC45, HERC2P2, DIXDC1, FKRP, TMEM230, ZNF300, PYROXD2, BICC1, RPS27L, KRT8, RBM5, DLC1, SGCB, CD99L2, RPGRIP1L,
TSPAN3, NBPF2P, DOCK10, PRXL2B, FBXO9, RP4-800G7.2, RHOU, FOXC2, MARCKS, RNF2, PCNX4, POFUT1, PRR3, TMBIM4, MARK1, VCAN, TTLL7, ST3GAL1, ZNF205, PRR5L, FUCA1, NEO1, TIPE3, RBM3, ANXA6,
PLOD2, CDYL2, COL4A4, CADM3, CMKLR1, POGLUT1, HIF1A, PDXP, CTSF, RCN2, COL28A1, AC244489.1, GNG2, TUBA1A, EFNA5, NIBAN1, NEGR1, BBS1, FTH1, TCEAL1, CDKN2C, ZNF428, PARP10, TARS3, PBXIP1,
TSNAXIP1, LTBP1, RHOQ, TIMP2, MMP15, LHX4, PID1, ST6GALNAC4, PCDHAC1, ENGASE, SLC4A8, CCL20, GNS, GINM1, SEC31B, MSRB3, SPATA6, SLC35B4, PTGS2, DZIP1, NCOA1, B4GALT6, LRP12, ZEB1, PLPP3,
FKBP9, GPRASP2, EXOC1, NPIPA8, STEAP3, ODF2L, CBX6, SMPD1, IL13RA1, SDC3, SLC39A8, TNS3, CTDP1, GBA1, PMP22, CCNE2, PXDN, TMOD2, RP5-1021I20.4, TCF4, ABCA6, DSEL, FLRT2, TMEM131, FIGNL1,
MAN2B2, GDPD5, KIRREL1, CEP162, PRUNE2, TMSB4X, CYBRD1, APH1B, SLC26A2, EGLN3, TACC1, NME6, ADGRA2, ROS1, CCPG1, DCN, EPB41L4A, PTPN22, SHANK3, MFSD1, SMC4, GNG11, POGLUT3, FAM111A, CHRNA9

Down-regulated or lower (250):
ARRB1, TMBIM1, CDH1, PRKCH, CCDC120, SEMA3B, ERBB3, BICDL2, PCCB, SPINT1, EPHA2, RPUSD3, LRRC1, HDAC5, ERCC1, AKR1A1, ST6GALNAC2, TMC8, HMGB3P8, SLC13A5, SULT2B1, ZNF114, PIM3, HSH2D, ETV4,
UPP1, NYNRIN, KLC3, TMPRSS4, HCG4, GRB7, NGFR, GREP1, CLMB, CORO2A, HR, LYPD3, PPP1R14C, ARID3B, MATN2, RAB17, BAK1, PNLIPRP3, PLEKHG3, BTBD8, FAM110C, MFNG, LDLRAP1, MAPKAPK3, PLEKHH1,
EFL1, PGPEP1, RAB25, CBLC, MARVELD3, BOK, MTHFR, P2RX5, DHDH, RAB20, ZHX2, FGFRL1, ADTRP, TRIM31, B4GALNT3, MFN2, PPL, PC, MNT, MICALL1, TMPRSS11E, JUP, TAGLN3, GPAT3, EPHA1,
GPT2, CORO2B, GRAMD2A, LPCAT4, POLR3D, GJB4, CMIP, WNT7B, TMC4, DDR1, OVOL1, MPO, TMEM79, HMGA1, CADM4, SYK, GSDME, ARG2, EPHB3, LARGE2, TIAM1, ELFN2, CAMK2B, TINAGL1, GRAMD1C,
TMC6, JMJD7-PLA2G4B, VANGL2, RARG, LRATD2, ZDHHC11, VARS2, MUC2, DAB2IP, ESRP1, C6orf136, CEMIP, GFI1, ADGRG1, POLL, LPAR5, LMTK3, PDE2A, ARRDC1, SPRYD3, RYR1, STAP2, GRK2, AP1S1, BLOC1S3,
ANO7, ITPK1, SPTBN5, CYP4F11, VWA1, CREG2, CRYBG2, MALL, RGL3, KLK10, ALOXE3, LMO4, CD86, KLK5, STK39, OCLN, GJB3, BMS1P11, KREMEN1, SYBU, TNFRSF21, MPP7, C14orf93, RIMS3, BICDL1,
ACP7, ATP8B1, FUT1, PCED1B, DLK2, MED8, CAB39L, GOT1, CYP27B1, MRPL2, RASGEF1C, MNMIP1, CDR2, ADK, CTDSPL, CDH3, DUSP7, ALDOC, STRBP, PPARD, RAPGEF3, MARVELD2, PTGS1, YIPF2, ERFE,
CSPG4, ADM2, CTD-3074O7.11, LZTS1, TMEM141, MYH14, AQP3, MMRN2, TP63, WNT9A, MIF4GD, KAZN, TRAF3IP2, EFNA3, NDRG2, RAB11FIP4, GOLGA2, FCHO1, GALNT3, PROM2, FGFR3, PRSS8, STAC, IGFBP2, RPL9P7,
MYO5B, PKP2, NHSL3, NIPAL4, BCO2, CDK7, ECI2, FST, GSDMA, CASZ1, RAB38, ALDH3B2, LRSAM1, ISYNA1, CCNA1, SMTN, IL1RN, AP1M2, PRR5-ARHGAP8, VSIR, DEF6, UBALD2, TRIB3, GNA15, FER1L4,
GPR157, RAB3IL1, MICAL2, INTS13, DOK7, PAK1, RAPGEFL1, TACSTD2, DUSP2, LGALS7, KIZ, SORCS1, KREMEN2, LEMD1, RP11-548K23.11, TFAP2C, CTSV, CCND2, C11orf24, CTC-435M10.3, NR6A1, C1orf210, P3H2, LCK, ENTPD2

Gene set: Phased Progressive Met Engagement GSE145850 3
Study: GSE145850
